Organism: Mus musculus
Source: Enrichr library Gene Perturbations from GEO
Set type: genes differentially expressed after knockdown, knockout, mutation or overexpression of the named gene
Resource: http://www.ncbi.nlm.nih.gov/geo/

Up-regulated or higher (289):
2700079J08Rik, 9230104K21Rik, A130040M12Rik, A2m, Aass, Abca1, Acsl4, Actb, Actg1, Adam9, Adk, Agt, Ahcy, Ahsg, AI195470, Aldh1l1, Aldh6a1, Aldob, Amacr, Ambp, Amdhd1, Amfr, Ang, Apcs, Apob,
Apoc3, Por, Arl5a, Arpc3, Asic5, Asl, Ass1, Tat, Atp6ap2, Atraid, Atxn7l3b, Azgp1, B2m, BC094435, Bnip3, Btg2, C3, C4bp, C8a, C9, Ca3, Cpb2, Cat, Cbs, Ccnl1,
Cct6a, Cd14, Cd1d1, Cd9, Cdo1, Cebpb, Ces1c, Cfh, Cfi, Cldn2, Clu, Cox7a2, Cps1, Crybb3, Csde1, Scp2, Cth, Ctla2b, Ctsl, Cxcl13, Cyp2c23, Cyp2c29, Cyp2c70, Cyp3a13, Cyp51,
Cyp7b1, Dbt, Dcaf11, Dcn, Ddit4, Ddx3x, Dnajc12, Dnajc3, Dpp9, Dpy19l1, Dpyd, Dusp1, Ebp, Edem1, Eef1b2, Efhd2, Efna1, Lbp, Eif5a, Ell2, Enpep, Epas1, Errfi1, Etfa, Eva1a,
F10, F2, Fah, Fau, Fbp1, Fdft1, Fga, Fgg, Fh1, Fn1, Fndc3b, Foxa3, Gadd45g, Garem1, Gatd3a, Gc, Gclc, Gde1, Gjb2, Gls2, Glud1, Gm10309, Gm12191, Gm16409, GM20309,
Gm3579, Gm4076, Gm7334, Got1, Gpr155, Grn, Gstp1, Gstz1, H1f0, H2-Q10, H3f3b, H6pd, Hal, Hamp, Hgd, Hmgcs1, Hook1, Hpd, Hpx, Hspb8, Iah1, Dap, Idi1, Ifitm2, Igf1,
Igfbp1, Igfbp4, Il1rn, Il33, Itih2, Jmjd1c, Klf15, Kng1, Krt18, Laptm4a, Lcn2, Leap2, Lmo4, LOC100503721, Lrg1, Lrpprc, Lrrc58, Man1a, Man2a1, Mat1a, Mbl1, Mcfd2, Mdh2, Mgst1, Mocs2,
Mpeg1, Mrap, Mrfap1, Msmo1, Mt1, Mt2, Mup3, Ndrg2, Ndufa13, Ndufs5, Ngrn, Nherf1, Nnmt, Oat, Oaz1, Olig1, Orm1, Orm2, Pah, Paics, Pck1, Pex39, Pgam1, Pgk1, Plg,
Ppa1, Ppia, Ppp1cc, Prdx1, Pros1, Ptma, Ptprf, Pxmp2, Pzp2, Rab18, Rapgef2, Raph1, Rbm3, Rbm45, Reg3b, Retreg1, Rgs2, Rmnd5a, Rnf103, Rpap3, Rpl22l1, Rpl3, Rpl34, Rpl39, Rplp0,
Rps27a, Rps3a1, Rras2, S100a9, Saa2, Saraf, Sds, Sc5d, Scand1, Scarb2, Scd1, Sdc1, Sdc4, Sdsl, Selenbp1, Selenok, Sephs2, Serpina11, Serpina1a, Serpina1c, Serpina3c, Serpina3k, Serpina6, Serpine1, Sf3b1,
Sgk1, Shb, Slc17a2, Slc25a15, Slc25a51, Slc38a2, Slc38a4, Slc3a1, Slc41a2, Slc7a2, Sod2, Xdh, Spin1, Sppl2a, Sqle, Srp54a, Srsf5, Stat3, Stbd1, Steap4, Susd1, Tdo2, Tifa, Tm9sf2, Tmem176b,
Tmem256, Tmsb4x, Tpi1, Trf, Ttc36, Ubc, Ugt2b38, Ugt3a1, Uox, Vmp1, Vtn, Wdr82, Wsb1, Ywhae

Down-regulated or lower (311):
0610005C13Rik, 1200015M12Rik, 1200016E24RIK, 3930401B19Rik, Aadac, Aadat, Abcb4, Abcd3, Acaa1b, Acaa2, Acad11, Acadl, Acadm, Acadvl, Acat1, Acat3, Acnat2, Acsm1, Adh1, Adhfe1, Afm, Agmat, Akr1a1, Akr1b7, Akr1c6,
Alas1, Alb, Aldh1a1, Aldh1a7, Aldh9a1, Amy1, Apoa1, Apoa2, Apoa4, Apoa5, Apoc2, Apoc4, Apoe, Apof, Apom, Apon, Arg1, Atf5, Atp5f1b, Atp5f1d, Atp6v1g1, Bco1, Bdh1, Bhmt, Bkgd,
Bst2, C1qbp, Calm2, Calr, Ccl9, Ccng1, Cct5, Ces3b, Cideb, Cidec, Cmbl, Comt, Cox18, Cpt2, Creb3l3, Creld2, Crot, Cyb5a, Cyp17a1, Cyp2a12, Cyp2a5, Cyp2b10, Cyp2c39, Cyp2d10, Cyp2d26,
Cyp2f2, Cyp3a11, Cyp4a14, Dbi, Decr1, Depp1, Dnaja1, Dstn, Dynll1, Dynlrb1, E430024C06RIK, Ebpl, Ech1, Eci1, Eci2, Eef1a1, Eif1, Eif4a2, Elovl2, Elovl5, Ephx1, Ephx2, Etfb, F12, Fabp1,
Fabp2, Fabp5, Fam25a, Fam32a, Fasn, Fdx1, Fgl1, Ftcd, Fth1, Ftl1, Ftl2-ps, G0s2, Gabarap, Gbp2, Gbp2b, Gbp3, Gbp6, Ghitm, Ghr, Glo1, Glrx5, Glul, Glyat, Gm10335, Gm13363,
Gm2788, GM3601, Gm6788, Gm8894, Gnmt, Gpx1, Grhpr, Gsta3, Gstt1, H2-Q7, H2bc13, H2bc4, Hacd3, Hacl1, Hadh, Hao1, Hba-a2, Hbb-b1, Hebp1, Hmgcl, Hmgcs2, Hmgn2-ps1, Hsd11b1, Hsd17b11, Hsd17b2,
Hsd17b4, Hsd3b7, Hsdl2, Hsp90ab1, Hspa1b, Hspa5, Hspa8, Hspd1, Hsph1, Id2, Idh1, Ifi27, Ifi35, Igtp, Iigp1, Inhbe, Insig2, Irf7, Isg15, Itih1, Itm2b, Kmo, Ldha, Lect2, Lgals9,
LOC100048884, Lpin1, Lrrc59, Ly6e, Manf, Map1lc3b, Mfsd2a, Mia2, Mien1, Mmadhc, Mpc1, Msrb1, Mst1, Mtus1, Mug1, Mup10, Mup2, Mup7, Myl6, Nars1, Nat8f2, Ndufa3, Ndufv3, Neat1, Nlrp12,
Nme2, Nrbf2, Hrg, Nudt7, Oas1a, P4hb, Paqr9, Park7, Pcbd1, Pdk4, Pebp1, Pemt, Pfn1, Pgm3, Pgrmc1, Phyh, Pigr, Plbd1, Plin2, Pnpla7, Rbp4, Polr2l, Ppara, Ppib, Prg4,
Proc, Cap1, Prxl2c, Psmb10, Psmb6, Psmc2, Psmd6, Psmd8, Ptges3, Pygl, Rab30, Rab9, Rarres2, Reep6, Retsat, Rgn, Rida, Rnase4, Rnaset2b, Rpl10, Rpl10a, Rpl21, Rpl23a, Rpl26, Rpl36,
Rpl37rt, Rpl38, Rpl9, Rplp1, Rps17, Rps18-ps6, Rps2, Rps26, Rps29, Rps6-ps4, Rps8, Rps9, S100a10, S100a11, Saa1, Saa4, Sar1b, Cd36, Sdhb, Sec61g, Selenow, Serinc3, Serpina1b, Serpina3m, Shisa5,
Sidt2, Slc10a1, Slc22a1, Slc25a20, Slc25a47, Slc27a2, Slc27a5, Slc37a4, Slco1b2, Slpi, Snhg6, Sqstm1, Stab2, Sult1a1, Sult1e1, Tfpi2, Tmem205, Tmem82, Tnfrsf22, Tspan31, Ttpa, Tuba4a, Tubb2a, Tvp23b, Txn1,
Ubb-ps, Uba52, Ugt2b35, Upb1, Uso1, Usp18, Vkorc1, Vnn1, Wfdc21, Zfp874a, Znhit1

Gene list: Acadm KO mouse GSE37546 sample 450
Study: GSE37546
